# Myelin Pmp2 Sox10 Invasion GSE79988 1

Organism: Homo sapiens
Source: Enrichr library RNAseq Automatic GEO Signatures Human
Set type: genes differentially expressed between conditions of a GEO RNA-seq study

Up-regulated or higher (250):
ABCB7, ABRACL, AC004813.1, AC113404.1, ACCS, ACSM2A, ACTA2, ACTR10, ADAM23, ADAMTS6, ADD1, ADGRL2, ADH5, AGBL5, AKAP6, AMPH, APBA1, ARHGAP12, ARHGEF10L, ASTE1, ATG5, ATP1B3, ATP2B4, ATP5F1C, ATPAF1,
BAZ2B, BLOC1S1, BLTP2, BPNT2, BZW1P2, C6orf89, CACHD1, CALU, CANX, CARD6, CASK, CCZ1B, CD109, CDH2, CDV3, CFAP20, CHCHD2, CILK1, CNPY2, COL4A1, COPB2, COQ2, CTC-260F20.3, CTD-2021K4.1, CUL4B,
CZIB, DCAF13, DCHS1, DEDD, DNAH14, DNAH2, DNAJC3, DPY19L2, DPYSL3, DROSHA, DUSP14, EEF1A1, EHD4, EIF4G3, ELK1, EMC4, EPB41L1, ERGIC1, ERRFI1, ETV1, EXOC4, EXPH5, FAM114A1, FAT4, FBXL17,
FRY, FTH1, G3BP2, GABRA1, GATAD2A, GDF11, GGCT, GNG2, GOLIM4, GPR137, GRAMD1C, GRIK2, GRK5, GTF2IP1, H3C7, HERC2P4, HIP1R, HMGN1, HNRNPA3P6, HOXD8, IFT20, IL16, IMMP1L, INPP5K, ITGA9,
JAM3, KAT2B, KDM1A, KLHDC8A, KLHL4, KLHL7, KRT10-AS1, LMAN1, LRP11, LRRC37A16P, LRRC37A2, MAGED1, MAGT1, MAML2, MAP2, MATR3, MCOLN2, MED12L, MEIOC, MMP16, MMP2, MPDZ, MRPL17, MRPL51, MRS2,
MSRB3, MT-CO2, MTATP6P1, MXI1, MYD88, NAGK, NAIP, NANOG, NCMAP, NDUFC1, NEB, NME1-NME2, NOP10, NRBF2, NRCAM, NRSN2, NUDC, NUDCD1, NUP54, NXN, OAT, OCRL, OLA1, PAICS, PAK1,
PALM2AKAP2, PCDH17, PCDH18, PCYOX1, PDGFD, PDZD2, PGM3, PIK3CA, PIKFYVE, PKIA, PLCG2, PMP2, PNPT1, POGLUT3, PPP2R2A, PRKAR2A, PRKAR2B, PROS1, PRSS35, PYURF, RAB4A, RBM7, RCN2, RDH14, RGPD3,
RNASEH2C, RNF157, RNF2, RP11-1035H13.3, RP11-619A10.1, RP11-745O10.4, RP4-613B23.5, RPL17, RPL23, RPL36A, RPS12, RTF1, RTL8B, SAP130, SART1, SASH1, SATB2, SEH1L, SEL1L3, SENP2, SHQ1, SHROOM2, SLC25A4, SLC29A4, SLC45A1,
SLX1B, SNRPG, SOD1, SPICE1, SPTAN1, SRGAP2C, SRP14, SRP9P1, SRPX2, ST8SIA4, STON1-GTF2A1L, STXBP4, SURF4, SYVN1, TBC1D10A, TBC1D9, TCFL5, TMED10, TMED5, TMED7-TICAM2, TMEM108, TMEM14B, TMPO, TMX3, TPI1,
TPRKB, TRMT2A, TRO, TSPYL2, TUBA1A, TXNL4A, TXNL4B, U2AF1L4, UBE2O, UBE2S, UGDH, VAT1L, VTA1, WASH3P, WEE1, XPR1, XXYLT1, XYLT1, YWHAE, YWHAQ, ZDHHC12, ZFYVE26, ZNF143, ZNF619, ZNF704

Down-regulated or lower (250):
ABL2, AC004076.7, AC083899.3, ACTR3C, ADA, ADAMTSL4, AHR, AL109923.1, ALKBH1, ANKRD36C, AP000769.1, ARHGAP1, ARHGAP17, ARHGAP29, ARHGEF2, ARID4B, ARL14EP, ARL17A, ARRDC3, ASB15, ATF3, ATOSA, ATXN2, BATF2, BCL3,
BHLHE41, BIRC3, BIVM-ERCC5, BORCS8, BRD1, BRI3, CCDC142, CCL2, CCL5, CCNL1, CD83, CDC25B, CDK20, CDKL1, CDKN1B, CEACAM1, CEP295NL, CFAP107, CHAF1B, CHKB, CHL1, CIC, CITED2, CLLU1, CLMP,
CLN3, CLN6, CLPTM1L, COL5A1, CPA4, CREB5, CXCL1, CXCL10, CXCL11, CXCL8, CYP1B1, DAPK2, DAPK3, DDIT4, DKK1, DLC1, DLX2, DNAJB5, DNASE1, EDRF1, EEA1, EIF4A2, EMC3-AS1, EP400, EPAS1,
ERBIN, ESM1, ETS1, FAM151B, FAM193A, FAM197Y3, FAM219B, FAM8A1, FASTKD3, FDX2, FEM1B, FNBP4, FNIP1, FOSL1, FOXL1, FRYL, FST, GADD45A, GATA6, GDF15, GDNF, GEMIN7, GIGYF2, GLIS3, GOLGA8Q,
GPATCH1, GRPEL2, GTF2IP4, GTPBP3, GYPC, HDAC9, HERC3, HERC4, HIVEP2, IAH1, ICAM1, IER2, IER5L, IFIT2, IFNB1, IFNL1, IGF2BP1, INO80, INO80B, INSL6, INTS6, ITGB1P1, JARID2, JMJD6, JUN,
JUNB, KCTD19, KDM6B, KLF10, KLF4, KLHL6, LACC1, LACTB, LBHD1, LCORL, LEKR1, LONRF3, LPAL2, LYPD8, LYST, MADD, MCL1, MCU, MED13, MED16, MED6, MET, MLLT10, MPC2, MTHFD1L,
MTLN, MTMR14, MYO15A, NAA60, NBPF14, NBPF19, NCOA3, NDEL1, NGFR, NPIPB4, NR1D1, OXTR, PAPPA, PBX3, PCNX2, PCNX4, PDP1, PET117, PGPEP1, PHYKPL, PILRB, PKD1P1, PKMYT1, PLEC, PLEKHJ1,
PLK2, POLD4, POLG2, POLR2A, PPP1R15A, PPP1R3E, PRR14, PTGS2, PTX3, RALGAPA1P1, RBM15, RBM39, REL, RND3, RP11-1212A22.4, RP11-574K11.31, RP11-613M10.9, RP11-977G19.10, RP3-403A15.5, RRM2B, RSBN1L, RTEL1-TNFRSF6B, RUNX1, RUNX2, SACK1G,
SETD2, SETD5, SGSH, SH3GLB1, SHANK3, SLC12A7, SLC25A44, SLC9A8, SMG1, SPX, SQSTM1, SRRM2, STAG3L3, STX4, SYNJ1, TBK1, TBP, TFPI2, TIPARP, TM4SF20, TMT1A, TNFAIP3, TOB2, TRA2A, TRIM58,
TRIO, TSHZ3, TTC31, TUT7, TXNIP, TYW5, UBA3, UBN1, UBN2, UBR5, VEGFA, WAPL, XAF1, ZBTB43, ZC3HAV1, ZFP36L2, ZKSCAN8, ZNF274, ZNF408, ZNF496, ZNF561, ZNF629, ZNF641, ZNF687, ZNF772

Study: GSE79988
